Organism: Homo sapiens
Source: DSigDB
Evidence: expression signature from Connectivity Map microarrays

Down in HL60 cells (500):
AARS1, ABCC4, ABCE1, ABCF2, ACACA, ACSL5, ACTN1, ADCY9, ADGRA2, ADRB2, AGPAT5, AHNAK, AHSA1, AIMP2, AKAP1, ALAS1, ALDH18A1, ALDH5A1, ANAPC1, ANKRD28, ANXA8, ANXA8L1, ARHGAP45, ARHGEF2, ARRB1,
ATF5, ATIC, ATP10A, ATP2B4, BAG2, BATF3, BCCIP, BCL11A, BCL2, BCS1L, BDH1, BIN2, BLVRA, BOLA2, BOLA2B, BOP1, BRIX1, BYSL, C11orf21, C3AR1, C8orf33, CA2, CAD, CAMKK2, CARD9,
CBFA2T3, CBS, CCDC169-SOHLH2, CCDC85B, CCDC86, CCL2, CCL3, CCL3L1, CCL3L3, CCL4, CCNA1, CCND2, CCR2, CD302, CD69, CDC42EP3, CDK4, CFAP298, CHAC1, CHST12, CLEC11A, CLTCL1, CLUH, COA4, COA7,
COQ8A, CPT1A, CTPS1, CTSG, CX3CR1, CXCR2, DBN1, DCPS, DCTPP1, DDX10, DDX21, DDX31, DDX39A, DEAF1, DEPTOR, DESI1, DFFB, DHCR24, DHODH, DIDO1, DKC1, DKK2, DLEU1, DLX2, DNAAF5,
DNAJA3, DNPH1, DTNA, DUSP7, DZIP1, EBNA1BP2, EEF1E1, EGR1, EGR2, EIF1AX, EIF2B3, EIF3A, EIF3B, EIF3J, EIF3M, EIF4EBP1, EIF5B, ELAC2, ELOVL6, EMG1, EMP1, ENAH, ENDOD1, ENDOG, ENPP2,
ENTPD1-AS1, ENTR1, ERI3, ERLIN1, ESF1, EVL, EXOSC2, EXOSC4, EXOSC5, EXOSC7, F3, FAM117A, FAM216A, FAR2, FARSA, FASN, FASTKD4, FBXO41, FCER2, FCGR1A, FCGR1BP, FCGR1CP, FCGR2B, FGR, FKBP4,
FKBP5, FLT3, FN1, FRY, FSCN1, FTSJ1, FUT4, FUT7, FXN, FYCO1, GABRA4, GAR1, GART, GATA2, GEMIN4, GFI1, GNL3, GPD1L, GPN3, GRB10, GRK6, GRSF1, GSAP, GSE1, GTPBP4,
HAUS7, HCAR3, HDAC9, HDHD5, HEATR1, HGF, HHEX, HIP1, HK2, HMBS, HMGA2, HMOX2, HNRNPD, HOMER3, HOPX, HSPB1, ICAM2, IDH3A, IFI16, IFRD2, IFT57, IL17RA, IMP4, IMPACT, INHBE,
INPP5D, IRAK3, IRF8, ISOC2, ITGA4, ITGAL, ITGAM, KANK1, KAT2A, KCNA3, KCNN2, KCTD12, KIAA0930, KIF21B, KLHL23, KNOP1, LARP1, LARS1, LAS1L, LAT2, LETM1, LGR4, LIG3, LMO2, LOC730268,
LONRF1, LPCAT4, LRP8, LST1, LTB, LY75, LY75-CD302, LY9, LYL1, MAK16, MAN1C1, MARS1, MAT2A, MCM3AP-AS1, MDN1, MEST, METTL1, MFNG, MIR1204, MIR1292, MIR3658, MIR664B, MLST8, MMACHC, MRPL12,
MRPL15, MRPL24, MRPL4, MRPS12, MRPS17, MRPS30, MRPS34, MRTO4, MS4A6A, MSTO1, MSTO2P, MTHFD1, MYB, MYBBP1A, MYC, MYOF, NAT10, NCF1, NCF1B, NCF1C, NDUFAF4, NEFH, NFE2, NIP7, NLE1,
NOC3L, NOL11, NOL6, NOL8, NOLC1, NOP14, NOP14-AS1, NOP16, NOP2, NOP56, NR2F2, NREP, NTHL1, NUFIP1, NUP210, OLIG2, OSBPL1A, P2RX7, PA2G4, PAICS, PAK1IP1, PCK2, PCYOX1L, PCYT2, PDCD11,
PDGFA, PDGFC, PDSS1, PES1, PFAS, PFDN2, PFDN6, PFKM, PHB1, PHGDH, PHOSPHO2-KLHL23, PKD1P1, PLEK, PLEKHO1, PLXNA1, PLXND1, PNO1, POLD2, POLR1C, POLR3D, POLR3K, POP1, PPAN, PPAN-P2RY11, PPAT,
PPRC1, PRDM13, PRKCD, PRPF19, PRRG1, PRTN3, PSAT1, PSMG1, PSTPIP2, PTGER2, PTGER4, PTPRCAP, PTRH2, PUM3, PUS1, PUS7, PVT1, PWP1, PWP2, RABEPK, RAC2, RAN, RASGRP2, RASSF4, RBFA,
RCC1, RCL1, REXO2, RIOX2, RLIG1, RNF144A, RNF44, RNH1, RPE, RPIA, RPP40, RRP1, RRP12, RRP15, RRP1B, RRP7A, RRP9, RRS1, RSAD1, RUVBL1, SCAMP1, SCARB1, SDF2L1, SDHAF3, SEH1L,
SEMA4A, SEPTIN9, SERBP1, SERPINA1, SETD6, SIGMAR1, SLC16A1, SLC19A1, SLC1A4, SLC1A5, SLC25A17, SLC25A32, SLC29A1, SLC29A2, SLC39A14, SLC39A4, SLC43A1, SLC43A3, SLC4A7, SLC5A6, SLC7A1, SLC7A6, SNAPC5, SNHG17, SNHG3,
SNORA56, SNORA5B, SNORA73A, SNORD110, SNORD19B, SNORD57, SNORD86, SNRPA1, SNRPD1, SNU13, SOHLH2, SPI1, SPN, SPP1, SRI, SRM, SRSF7, ST6GAL1, STC2, STOM, STRA13, SUPV3L1, SYNCRIP, SYNE3, SYNGR1,
TAF4B, TARBP1, TASOR2, TBC1D30, TCF7L2, TCOF1, TDRD7, TEC, TERT, TEX2, TFB2M, TGIF2, TIMM10, TIMM13, TIMM8A, TIMM9, TLR2, TM6SF1, TMA16, TMEM109, TMEM131L, TMEM185B, TNF, TNFAIP3, TOMM40,
TPD52, TPST2, TRAF3, TRHDE, TRIM13, TRIM14, TRMT1, TRMT13, TRPM2, TSEN2, TSR1, TTC27, TTLL12, TUBGCP4, TWNK, UBE2J1, UBE2N, UBIAD1, UBXN8, UCHL5, UCK2, UMPS, UNG, UPB1, URB2,
URI1, UTP18, UTP20, VAMP8, VARS1, WDR12, WDR3, WDR43, WDR46, WDR74, WDR77, WT1, WT1-AS, XBP1, YARS1, YRDC, ZBTB24, ZNF202, ZNF26, ZNF529, ZNF587B, ZNF593, ZNF667, ZNF692, ZNHIT6

Up in HL60 cells (409):
ABCA1, ABHD6, ACOT9, ACOX2, ACTG1P4, ACVR1, ADARB1, ADD3, AFF1, AKAP13, AMY1A, AMY1B, AMY1C, AMY2A, AMY2B, AMZ2, ANXA2, ANXA2P2, APOBR, AREG, ARHGEF3, ARHGEF40, ARL4C, ARRB2, ASAH1,
ATP1B1, ATP1B3, ATXN1, AVPI1, AXL, B4GALT1, BCL3, BDNF, BEST1, BET1, BEX1, BIN1, BMP6, BPGM, BTG1, BZW1, C5AR1, CASP1, CASP9, CAT, CBLB, CCDC69, CCL20, CCL22, CCNG2,
CCRL2, CD300C, CD38, CD44, CD55, CD58, CD86, CDC25C, CDK17, CDKN1C, CEBPD, CFLAR, CGA, CHMP1B, CHN2, CHST2, CLDND1, COL4A2, CPD, CPNE3, CPQ, CRADD, CREM, CSGALNACT1, CTNNA1,
CTNNB1, CTNNBL1, CTSB, CTSK, CXCL2, CXCR4, CYTH1, DDAH2, DNAH17, DNAJB12, DNAJB2, DNAJB5, DOCK4, DSE, DST, DUSP1, DUSP4, EFNB2, ELL2, EMD, ENOSF1, ENTPD1, EPAS1, EPB41L3, EPHA4,
ETS2, FADS3, FAM13A, FCAR, FES, FLRT2, FNDC3A, FOS, FOSB, FOSL2, FOXA1, FOXN3, FPR1, FTH1, FTH1P5, GAB2, GABARAPL1, GABARAPL3, GALC, GAS7, GEM, GINS4, GK, GK3, GNA13,
GNG11, GNG7, GNLY, GOLIM4, GPR183, GPR65, GRAMD1B, GTF2IRD1, H2AC7, H2BC10, H2BC12L, H2BC4, H2BC5, H2BC6, H2BC7, H2BC8, H2BC9, H3C1, H3C10, H3C11, H3C12, H3C2, H3C3, H3C4, H3C6,
H3C7, H3C8, H4C1, H4C11, H4C12, H4C13, H4C14, H4C15, H4C16, H4C2, H4C3, H4C4, H4C5, H4C6, H4C8, H4C9, H6PD, HBP1, HEXIM1, HGSNAT, HIF1A, HLA-DMA, HLA-DRA, HMG20B, HMGB3,
HMGB3P1, HOMER1, HOXA5, HPSE, HTATIP2, ID3, IDS, IER3, IFI30, IFNGR1, IGFLR1, IL10RA, IL11, IL1B, IL1RN, IL24, IL4R, IL7R, INHBA, IQCE, ISG15, ISG20, ITGAV, JARID2, JOSD1,
KANSL1L, KCNQ1, KCTD20, KCTD7, KPNA4, KYNU, LAMB3, LAPTM4A, LAPTM5, LDLRAD4, LIF, LIMS1, LITAF, LMBR1L, LOC100129518, LOC100506718, LPCAT1, LPP, LPXN, LXN, MAEA, MALT1, MAMLD1, MAN2A1, MANBA,
MAP2K6, MAP4K3, MCAM, MCL1, MCOLN1, MCTP2, MEF2C, MEGF9, MFSD12, MGRN1, MICAL2, MIR124-1, MIR124-1HG, MIR22, MIR22HG, MIR4680, MIR612, MOB3B, MTUS1, MX2, MXRA8, MYD88, NAMPT, NCALD, NDEL1,
NEAT1, NEMP1, NINJ1, NQO2, NR4A1, NR4A2, NR4A3, NT5E, NXF3, OASL, ODC1, OLR1, OSM, PACSIN2, PAM, PCDH7, PDCD4, PDE3B, PDE4A, PDE4B, PDE4D, PDE8A, PEF1, PHF20L1, PHLDA1,
PIK3R2, PILRA, PITPNA, PLA2G7, PLAUR, PLCB1, PLD1, PLEKHA2, PLEKHA5, PLPP1, PLSCR1, PNOC, POR, PPARD, PPARG, PPFIBP1, PPP1R16B, PRDM1, PRKAG2, PRKAR1A, PRL, PTGES, PTGS1, PTGS2, PTP4A1,
PTPN1, PTPN22, QDPR, QPCT, QPCTL, QTGAL, RAB20, RAB31, RAB8B, RABGEF1, RAPGEF2, RASAL1, RASGRP3, RBKS, RBM47, REL, RFTN1, RGPD3, RGPD4, RGPD5, RGPD6, RGPD8, RHOB, RIN3, RNF130,
RPS6KA2, RUBCN, RXRA, SAMSN1, SAT1, SATB1, SDC2, SEC14L1, SEC24A, SEC62, SEL1L3, SERPINB1, SERPINB9, SERPINI1, SGK1, SGPL1, SH2D2A, SH3BP5, SH3TC1, SIK1, SIK3, SIPA1L1, SKIL, SLC16A10, SLC23A2,
SLC26A2, SLC31A2, SLC44A1, SLC6A12, SLC7A5, SMOX, SMPDL3A, SNAI1, SOAT1, SOD2, SPAST, SPOCK1, SPRY1, SPTAN1, SRD5A1, SRRT, SSBP2, SSH1, ST3GAL5, STAT4, STX11, SYNGR2, TARP, TCF4, TFPI,
TFPI2, TGIF1, THBS1, THEMIS2, TIMP1, TKTL1, TMEM255A, TMX4, TNFAIP6, TNFRSF10B, TNFRSF1B, TNFRSF21, TOB1, TPM4, TRAF3IP2, TRAF3IP3, TREM1, TRGC2, TRPS1, TSC22D1, TUBA4A, TUBB2A, ULK1, USP11, VCAN,
VEGFA, VPS8, WIPI1, YPEL5, ZBTB18, ZBTB38, ZFP36, ZFYVE16, ZMIZ1

Down in MCF7 cells (5):
- BAX (BCL2 associated X, apoptosis regulator)
- TAF15 (TATA-box binding protein associated factor 15)
- EEF1D (eukaryotic translation elongation factor 1 delta)
- RCC1 (regulator of chromosome condensation 1)
- LMNB1 (lamin B1)

Up in MCF7 cells (6):
ACTB, EIF5A, ERG28, GAPDH, CGA, ENO1

Down in PC3 cells (3):
MUC5AC SERPINE1 CCN2

Up in PC3 cells (53):
- ACOT7 (acyl-CoA thioesterase 7)
- AKAP12 (A-kinase anchoring protein 12)
- ANGPTL4 (angiopoietin like 4)
- ANTXR1 (ANTXR cell adhesion molecule 1)
- AQP3 (aquaporin 3 (Gill blood group))
- AREG (amphiregulin)
- ARL14 (ARF like GTPase 14)
- B3GNT2 (UDP-GlcNAc:betaGal beta-1,3-N-acetylglucosaminyltransferase 2)
- C5 (complement C5)
- CD24 (CD24 molecule)
- CD55 (CD55 molecule (Cromer blood group))
- CEMIP (cell migration inducing hyaluronidase 1)
- CREM (cAMP responsive element modulator)
- CSGALNACT1 (chondroitin sulfate N-acetylgalactosaminyltransferase 1)
- CTH (cystathionine gamma-lyase)
- CXCL2 (C-X-C motif chemokine ligand 2)
- CXCL3 (C-X-C motif chemokine ligand 3)
- DMBT1 (deleted in malignant brain tumors 1)
- DUSP1 (dual specificity phosphatase 1)
- ENO1 (enolase 1)
- EPAS1 (endothelial PAS domain protein 1)
- FABP4 (fatty acid binding protein 4)
- GPRC5A (G protein-coupled receptor class C group 5 member A)
- ID1 (inhibitor of DNA binding 1)
- IL11 (interleukin 11)
- IL33R (interleukin 33 receptor)
- IL6 (interleukin 6)
- ISG20 (interferon stimulated exonuclease gene 20)
- KRT6B (keratin 6B)
- LYPD3 (LY6/PLAUR domain containing 3)
- MAP7 (microtubule associated protein 7)
- OAS1 (2'-5'-oligoadenylate synthetase 1)
- ODC1 (ornithine decarboxylase 1)
- OGT (O-linked N-acetylglucosamine (GlcNAc) transferase)
- PFDN6 (prefoldin subunit 6)
- PLA2G4A (phospholipase A2 group IVA)
- PLEC (plectin)
- PLIN2 (perilipin 2)
- PRKDC (protein kinase, DNA-activated, catalytic subunit)
- PTGES (prostaglandin E synthase)
- PTGS2 (prostaglandin-endoperoxide synthase 2)
- PTHLH (parathyroid hormone like hormone)
- PTP4A1 (protein tyrosine phosphatase 4A1)
- S100P (S100 calcium binding protein P)
- SERPIND1 (serpin family D member 1)
- SLC16A3 (solute carrier family 16 member 3)
- SLC7A5 (solute carrier family 7 member 5)
- SMOX (spermine oxidase)
- STC1 (stanniocalcin 1)
- TBL1X (transducin beta like 1 X-linked)
- TFF1 (trefoil factor 1)
- TGFB2 (transforming growth factor beta 2)
- TM4SF1 (transmembrane 4 L six family member 1)

Compound: alprostadil
